EGF GSE6462 mcf7:69
Homo sapiens, Enrichr library MCF7 Perturbations from GEO

Study: GSE6462
Set type: genes differentially expressed in MCF7 cells after a perturbation
Resource: http://www.ncbi.nlm.nih.gov/geo/

Up-regulated or higher (494):
ABHD2, ACADVL, ADRM1, AHCY, AKT1, ALDOA, AMZ2, ANP32B, ANXA5, ANXA6, AP1G2, AP2M1, AP2S1, AP3S1, APH1A, APMAP, APOD, APRT, ARF1, ARF3, ARF5, ARMCX6, ARPC1A, ARPC3, ATIC,
ATOX1, ATP1A1, ATP5F1A, ATP5F1B, ATP5MC3, ATP5PB, ATP5PD, ATP6AP1, ATP6V0B, ATP6V0C, ATP6V0D1, ATP6V1F, ATRAID, ATXN7L3B, AUP1, BANF1, BCAP31, BCAS3, BEX3, BLVRB, BMP7, BPTF, BRD2, BSG, BTG1,
C14orf132, C1QBP, CALM1, CAMK2N1, CAPNS1, CARHSP1, CCDC47, CCNB1IP1, CCND1, CCT2, CCT3, CCT4, CCT7, CD81, CD99, CDIPT, CDK4, CDK5RAP3, CEBPB, CELSR2, CENPB, CERS2, CFL1, CHCHD2, CIAO2B,
CIRBP, CITED2, CKAP4, CKS2, CLDN3, CLDN7, CLIC3, CLPTM1, CLTA, CNBP, CNNM3, COPZ1, COX4I1, COX5A, COX7B, COX8A, COXFA4, CRABP2, CRIP2, CSNK2B, CSRP1, CST3, CSTB, CTCFL, CTDSP1,
CTSA, CTSD, CUTA, CYB561, CYBA, CYC1, DAD1, DBI, DCTN3, DCTPP1, DCXR, DDB1, DDIT4, DDR1, DDX39B, DHCR24, DHCR7, DHX40, DIABLO, DLST, DYNLL1, DYNLRB1, DYNLT1, ECHS1, EDF1,
EEF1A2, EEF1D, EEF2, EIF2AK1, EIF3B, EIF3CL, EIF3I, EIF3K, EIF4B, EIF4G1, EIF4H, ENO1, ENY2, EOLA1, EOLA2, EPCAM, EPHX1, ERH, ERP29, EVL, F11R, F8A1, FAM32A, FBL, FBP1,
FIS1, FKBP4, FLNA, FTH1P5, FTL, FXYD3, G6PD, GABARAP, GANAB, GDI1, GGCT, GID8, GNB1, GNB2, GPI, GPRC5A, GPX4, GRB2, GRN, GSE1, GSN, GTF2IP1, H1-0, H1-10, H2AC19,
H2AZ2, H2BC12, H2BC12L, HADHA, HAX1, HDGF, HDLBP, HEBP2, HIGD2A, HK1, HMGB1, HMGN1, HNRNPA2B1, HNRNPAB, HNRNPM, HNRNPR, HSBP1, HSP90AB1, HSPA1A, HSPA1B, HSPA5, HSPD1, ID1, ID2, IER2,
IFITM2, IFITM3, IGF1R, IGFBP2, IGFBP4, ILF2, IMPDH2, IQGAP1, ISCU, ISOC1, JTB, JUNB, JUP, KDELR2, KIF5B, KLHDC3, KPNA2, KRT19, LAMTOR5, LAPTM4B, LASP1, LDOC1, LGALS3BP, LPCAT1, LRP10,
LRRC59, LSR, LY6E, MACROH2A1, MAGED1, MAPK1IP1L, MAPK3, MARCKSL1, MAZ, MCCC2, MCM2, MCM7, MEA1, METTL9, MIF, MLEC, MLPH, MORF4L1, MPDU1, MRPL49, MTCH1, MTHFD1, MYL12A, MYO5C, MZT2A,
NACA4P, NANS, NBPF20, NCOA3, NDUFA1, NDUFA10, NDUFAB1, NDUFB1, NDUFB11, NDUFB2, NDUFB4, NDUFC1, NDUFS3, NDUFS5, NDUFV1, NEDD8, NELFCD, NFAT5, NFKBIA, NGRN, NHP2, NME1, NME1-NME2, NME4, NONO,
NOP10, NOP53, NPC2, NPDC1, NSA2, NUCLEOLIN, NUSAP1, NUTF2, OAT, OAZ1, OLA1, ORMDL2, OS9, P4HB, PABPC4, PAPSS1, PARK7, PCBP2, PCMT1, PDIA3, PEBP1, PEDS1-UBE2V1, PERP, PFKL, PFN1,
PFN2, PGAM1, PGD, PGK1, PGRMC1, PHB2, PIEZO1, PKM, PLOD3, PLP2, PNRC1, POLR2J, POLR2J2, POLR2L, PPDPF, PPIB, PPIF, PPP1CA, PPP2CA, PPP4C, PRC1, PRDX1, PRMT1, PRPF40A, PRPF8,
PRR13, PRR15L, PRRC1, PRSS8, PSAP, PSMB5, PSMB7, PSMC5, PSMD4, PSME1, PSME2, PTDSS1, PTMA, PTMAP5, PTP4A2, PUF60, PYGB, QARS, RAB13, RAB1B, RAB25, RAB5IF, RAD21, RAMP3, RAN,
RARS1, RBBP7, RBMX, RHOA, RHOB, RHOC, RNASET2, RNPEP, RNPS1, RPL11, RPL14, RPL36, RPN1, RPS13, RPS14P3, RPS26, RPS6KB1, RTL8C, RTRAF, S100A10, S100A11, S100A6, S100P, SARS1, SCAF11,
SCAMP2, SCRN1, SCUBE2, SEC13, SEC16A, SEC61A1, SEC61B, SEC61G, SELENBP1, SEM1, SERINC3, SERPINA3, SETP4, SF3B1, SF3B4, SF3B5, SGK1, SH3GLB2, SLC1A5, SLC24A3, SLC25A1, SLC25A36, SLC25A6, SLC2A4RG, SLIRP,
SMARCD2, SMG8, SNRNP25, SNRPA, SNRPB, SNRPB2, SNRPG, SNX17, SOD1, SPAG7, SPIN1, SPINT2, SQLE, SREBF1, SRP14, SRP19, SRRM2, SRSF9, SSR1, SSR2, SSR4, ST6GALNAC2, STARD7, STRA13, STUB1,
SUMO3, SUPT4H1, SYNGR2, TAGLN2, TANC2, TAX1BP3, TBCA, TCEAL4, TCF25, TECR, TFF3, TIMP1, TKT, TM7SF2, TMBIM6, TMED3, TMED9, TMEM147, TMEM14B, TMEM258, TNFRSF12A, TNPO1, TOMM20, TOMM6, TOMM7,
TOP1, TPD52L2, TPI1, TRAPPC2L, TRIM28, TRMT112, TSEN34, TSPAN3, TST, TUBB, TUBB3, TUBB4B, TUBG1, TUFM, U2AF1, UBA1, UBE2C, UBE2S, UBE2Z, UCP2, UFC1, UGCG, UQCR10, UQCRFS1, UQCRH,
UQCRQ, USP10, USP32, VAMP8, VCP, VKORC1, VPS28, VPS37C, VPS51, VPS72, WDR83OS, WIPI2, XBP1, YBX1, YWHAB, ZMYND11, ZNF217, ZNF638, ZWINT

Down-regulated or lower (106):
RPL10A, CSDE1, PSMA6, RPL17, RPS4X, MYL12B, DAAM1, RPL13, DKK1, RPS21, BTF3, AMIGO2, EIF3E, TMSB10, SLC38A2, RPL24, NOTCH2NLA, TBC1D9, ACTB, RPL9, HSPB1, UBB, ACTG1, RPS6, RPS23,
RPS29, COX7A2, RPL7, COX6A1, NUCKS1, LOC100507328, HUWE1, SLC38A1, PSMD6, SET, RPL21, NACA, RPL31, ZNF91, RPS18, PPIA, LAPTM4A, DDX5, GAPDH, RPS20, RPL35, RPL37A, NMD3, NBPF15, H4C3,
RPS3A, RPL13A, RPL37, AGR2, RPL23A, RPS7, HNRNPA1P10, RPS11, GNAS, RPS15A, RPS14, CALM2, RPL41, COX6C, BASP1, MED13, RPL4, NRCAM, SLC39A6, ANXA3, RLIM, TMEM59, RPS17, RPL30, RPL32,
RPL29, DENND1B, EEF1A1, TPT1, RPL39, PABPC3, RPL34, KRT18, RPL7A, RPL15, RPS15, CD24, RPS19, HSPA8, EMP2, ALCAM, RPL12, NBPF10, HMGN2, PABPC1, RPS24, NPM1, H3P6, RPL27, RPS27,
CAV1, ANXA2, FKBP3, RPS16, TMSB4X, RPS5
